# CPC012 PC3 6H-BRD-K14316227-10.0

Organism: Homo sapiens
Source: Enrichr library LINCS L1000 Chem Pert
Set type: genes differentially expressed after treatment with a drug or compound
Resource: https://clue.io/

Up-regulated or higher (14):
- AICDA (activation induced cytidine deaminase)
- AMDHD2 (amidohydrolase domain containing 2)
- ASAH1 (N-acylsphingosine amidohydrolase 1)
- CBLB (Cbl proto-oncogene B)
- CEP135 (centrosomal protein 135)
- CEP83 (centrosomal protein 83)
- CHD7 (chromodomain helicase DNA binding protein 7)
- CIB2 (calcium and integrin binding family member 2)
- CPNE6 (copine 6)
- DICER1 (dicer 1, ribonuclease III)
- GAP43 (growth associated protein 43)
- RRP1B (ribosomal RNA processing 1B)
- SLC1A4 (solute carrier family 1 member 4)
- SZRD1 (SUZ RNA binding domain containing 1)

Down-regulated or lower (54):
APMAP, ARHGDIA, ATP2A3, ATP6V0E1, CAPRIN1, CLU, COPZ1, DCAF11, EAPP, EPS8, FLJ42627, FUBP1, GSAP, HLA-DRA, HUNK, HUS1, IDUA, ITGB5, KDM4A, LITAF, LOX, LPCAT4, MELK, NEMP1, NOX1,
NPAS1, NPAS2, NPBWR2, NPEPL1, NPHP4, NRG1, NRIP3, PIP, PIP4K2A, PKLR, PMP22, PNMA2, PTPRC, RARB, RPA1, RREB1, SLCO5A1, TAF6, TBC1D1, TCTN3, TGM2, TM4SF1, TMEM161A, WFDC8, ZNF783,
ZNHIT3, ZSWIM1, ZWILCH, ZWINT
